# BRD-K68174511_torin-2_HS578T_24_h_1.11_um

Organism: Homo sapiens
Source: Harmonizome dataset LINCS L1000 CMAP Signatures of Differentially Expressed Genes for Small Molecules
Set type: small molecule perturbation
Association: gene-small molecule associations by differential expression of gene following small molecule perturbation
Measurement: gene expression by L1000 assay

Increased expression (135):
1060P11.3, AMDHD2, AMFR, ANK3, ANKRD10, ANKRD36B, ANXA4, BAG1, BANK1, BTG1, CAMLG, CAPN3, CAPRIN2, CBLB, CCL18, CCNB1IP1, CD44, CD72, CDK19, CDKN1A, CDKN1C, CHI3L1, CHPT1, CIRBP, CITED2,
CNPPD1, COCH, CROCCP2, CSGALNACT1, DDX3Y, DKK1, DNAJB2, DUSP4, EAPP, EIF1AY, EIF3D, EIF4A1, EIF5, F2R, FNBP4, FOSB, FOXO1, FZD7, GADD45B, GFUS, GLS, GOLGA8A, GOLGA8B, GPATCH8, GSN,
H2AC25, H2BC8, HDAC6, HLA-E, HMG20B, HMGA1, HMGA2, HOXC6, HTATIP2, IGBP1, IGF2BP3, IGFBP1, IKBKB, IL7, IRS2, ITPR3, ITPRID2, KDM5D, KLHL21, LETMD1, LOC100272216, LOC399491, LY75, MAFF, ME3,
MFGE8, MICAL1, N4BP2L1, N4BP2L2, NEU1, NKTR, NMRK1, NPC1, NPDC1, NRN1, NT5E, OPTN, OSBPL3, PHF1, PHYH, PIK3IP1, PILRB, PKD1P1, PLCG2, PNKP, POSTN, PPFIBP2, PROM1, PTCH1, PXDC1,
RASGRP1, RGL2, RIOK3, RPL36, RRAGD, RSRP1, SAT1, SCGB2A2, SFRP1, SFXN3, SH3YL1, SLC1A1, SLC25A38, SLC75A1, SNCA, SNHG32, SOD2, SOX4, SPATA20, SRSF7, ST13, STX1A, SYNE3, SYNGR3, TFF1,
TFPI, TMEM63A, UPF3A, USP34, VAT1, VNN1, WASHC4, YPEL5, ZNF451, ZNF586

Decreased expression (126):
- CENPU (centromere protein U)
- PUF60 (poly(U) binding splicing factor 60)
- P4HA2 (prolyl 4-hydroxylase subunit alpha 2)
- PDGFD (platelet derived growth factor D)
- DUT (deoxyuridine triphosphatase)
- PGD (phosphogluconate dehydrogenase)
- CTSZ (cathepsin Z)
- KRT13 (keratin 13)
- SLC1A4 (solute carrier family 1 member 4)
- MCM3 (minichromosome maintenance complex component 3)
- G3BP1 (G3BP stress granule assembly factor 1)
- TP53 (tumor protein p53)
- CXCL10 (C-X-C motif chemokine ligand 10)
- TYMS (thymidylate synthetase)
- DTL (denticleless E3 ubiquitin protein ligase adapter)
- ENO1 (enolase 1)
- CYCS (cytochrome c, somatic)
- EIF5A (eukaryotic translation initiation factor 5A)
- MCM6 (minichromosome maintenance complex component 6)
- CTPS1 (CTP synthase 1)
- PCNA (proliferating cell nuclear antigen)
- CYP4B1 (cytochrome P450 family 4 subfamily B member 1)
- ALDH3A1 (aldehyde dehydrogenase 3 family member A1)
- LMNB1 (lamin B1)
- CTSC (cathepsin C)
- CSTA (cystatin A)
- MCM2 (minichromosome maintenance complex component 2)
- MATN2 (matrilin 2)
- MTHFD2 (methylenetetrahydrofolate dehydrogenase (NADP+ dependent) 2, methenyltetrahydrofolate cyclohydrolase)
- AKR1C3 (aldo-keto reductase family 1 member C3)
- GINS2 (GINS complex subunit 2)
- ATP1B1 (ATPase Na+/K+ transporting subunit beta 1)
- FOLR1 (folate receptor alpha)
- PCP4 (Purkinje cell protein 4)
- EMP2 (epithelial membrane protein 2)
- LAPTM4B (lysosomal protein transmembrane 4 beta)
- PAICS (phosphoribosylaminoimidazole carboxylase and phosphoribosylaminoimidazolesuccinocarboxamide synthase)
- CEP15 (centrosomal protein 15)
- HILPDA (hypoxia inducible lipid droplet associated)
- PFKFB3 (6-phosphofructo-2-kinase/fructose-2,6-biphosphatase 3)
- CDC25A (cell division cycle 25A)
- NREP (neuronal regeneration related protein)
- PCOLCE2 (procollagen C-endopeptidase enhancer 2)
- SLPI (secretory leukocyte peptidase inhibitor)
- SPTSSA (serine palmitoyltransferase small subunit A)
- SEC22B (SEC22 homolog B, vesicle trafficking protein)
- PPIC (peptidylprolyl isomerase C)
- SUB1 (SUB1 regulator of transcription)
- MSMO1 (methylsterol monooxygenase 1)
- ISL1 (ISL LIM homeobox 1)
- IFI44L (interferon induced protein 44 like)
- LGALS3BP (galectin 3 binding protein)
- CXCL11 (C-X-C motif chemokine ligand 11)
- SQLE (squalene epoxidase)
- PLCB1 (phospholipase C beta 1)
- PLAC8 (placenta associated 8)
- DHCR24 (24-dehydrocholesterol reductase)
- AKR1C2 (aldo-keto reductase family 1 member C2)
- AK4 (adenylate kinase 4)
- ELAVL1 (ELAV like RNA binding protein 1)
- CRABP2 (cellular retinoic acid binding protein 2)
- SNX7 (sorting nexin 7)
- CDC6 (cell division cycle 6)
- ASCC3 (activating signal cointegrator 1 complex subunit 3)
- YWHAE (tyrosine 3-monooxygenase/tryptophan 5-monooxygenase activation protein epsilon)
- ICMT (isoprenylcysteine carboxyl methyltransferase)
- NET1 (neuroepithelial cell transforming 1)
- SPINK5 (serine peptidase inhibitor Kazal type 5)
- PCLAF (PCNA clamp associated factor)
- CPE (carboxypeptidase E)
- PGK1 (phosphoglycerate kinase 1)
- IFIT1 (interferon induced protein with tetratricopeptide repeats 1)
- BNIP3 (BCL2 interacting protein 3)
- PDIA3 (protein disulfide isomerase family A member 3)
- EIF4G3 (eukaryotic translation initiation factor 4 gamma 3)
- SMC1A (structural maintenance of chromosomes 1A)
- BST2 (bone marrow stromal cell antigen 2)
- GALE (UDP-galactose-4-epimerase)
- ROBO1 (roundabout guidance receptor 1)
- TNFAIP8 (TNF alpha induced protein 8)
- EMX2 (empty spiracles homeobox 2)
- IDH1 (isocitrate dehydrogenase (NADP(+)) 1)
- PGAM1 (phosphoglycerate mutase 1)
- GLIPR1 (GLI pathogenesis related 1)
- TK1 (thymidine kinase 1)
- S100A8 (S100 calcium binding protein A8)
- ALDH1A1 (aldehyde dehydrogenase 1 family member A1)
- EDNRA (endothelin receptor type A)
- TMEM97 (transmembrane protein 97)
- MCM5 (minichromosome maintenance complex component 5)
- RGS1 (regulator of G protein signaling 1)
- MLLT11 (MLLT11 transcription factor 7 cofactor)
- EIF4EBP1 (eukaryotic translation initiation factor 4E binding protein 1)
- CYB5A (cytochrome b5 type A)
- FEN1 (flap structure-specific endonuclease 1)
- SKP2 (S-phase kinase associated protein 2)
- AKR1B10 (aldo-keto reductase family 1 member B10)
- NDUFS6 (NADH:ubiquinone oxidoreductase subunit S6)
- HAT1 (histone acetyltransferase 1)
- PPP1R3C (protein phosphatase 1 regulatory subunit 3C)
- PRKCH (protein kinase C eta)
- SMCO4 (single-pass membrane protein with coiled-coil domains 4)
- ZWINT (ZW10 interacting kinetochore protein)
- NME4 (NME/NM23 nucleoside diphosphate kinase 4)
- TARS1 (threonyl-tRNA synthetase 1)
- PHGDH (phosphoglycerate dehydrogenase)
- CD93 (CD93 molecule)
- XIST (X inactive specific transcript)
- GINS1 (GINS complex subunit 1)
- TMEM14A (transmembrane protein 14A)
- TMEM176B (transmembrane protein 176B)
- MYCBP (MYC binding protein)
- HMGCS1 (3-hydroxy-3-methylglutaryl-CoA synthase 1)
- CD47 (CD47 molecule)
- PTGDS (prostaglandin D2 synthase)
- NR2F1 (nuclear receptor subfamily 2 group F member 1)
- RRM2 (ribonucleotide reductase regulatory subunit M2)
- GPX2 (glutathione peroxidase 2)
- FKBP14 (FKBP prolyl isomerase 14)
- AKR1C1 (aldo-keto reductase family 1 member C1)
- CFH (complement factor H)
- TNFSF10 (TNF superfamily member 10)
- TMEM47 (transmembrane protein 47)
- DDIT4 (DNA damage inducible transcript 4)
- ASNS (asparagine synthetase (glutamine-hydrolyzing))
- HPGD (15-hydroxyprostaglandin dehydrogenase)
